# CPC017 HEPG2 6H-cdk1/5 inhibitor-10.0

Organism: Homo sapiens
Source: Enrichr library LINCS L1000 Chem Pert
Set type: genes differentially expressed after treatment with a drug or compound
Resource: https://clue.io/

Up-regulated or higher (49):
- AAK1 (AP2 associated kinase 1)
- ADD3 (adducin 3)
- AKAP13 (A-kinase anchoring protein 13)
- APBA1 (amyloid beta precursor protein binding family A member 1)
- ARIH1 (ariadne RBR E3 ubiquitin protein ligase 1)
- ARL4A (ARF like GTPase 4A)
- ASMT (acetylserotonin O-methyltransferase)
- ATF4 (activating transcription factor 4)
- ATP6V0C (ATPase H+ transporting V0 subunit c)
- B4GALT1 (beta-1,4-galactosyltransferase 1)
- BHMT2 (betaine--homocysteine S-methyltransferase 2)
- BMP10 (bone morphogenetic protein 10)
- C1orf35 (chromosome 1 open reading frame 35)
- C6orf62 (chromosome 6 open reading frame 62)
- CCL5 (C-C motif chemokine ligand 5)
- COPZ2 (coat protein complex I subunit zeta 2)
- CPN2 (carboxypeptidase N subunit 2)
- CRB1 (crumbs cell polarity complex component 1)
- DAP (death associated protein)
- DDX17 (DEAD-box helicase 17)
- DNTTIP2 (deoxynucleotidyltransferase terminal interacting protein 2)
- EHMT1 (euchromatic histone lysine methyltransferase 1)
- ELAVL2 (ELAV like RNA binding protein 2)
- FPGS (folylpolyglutamate synthase)
- GAR1 (GAR1 ribonucleoprotein)
- GATA3 (GATA binding protein 3)
- GIT2 (GIT ArfGAP 2)
- GTF2E2 (general transcription factor IIE subunit 2)
- HDC (histidine decarboxylase)
- IL16 (interleukin 16)
- KCNK15 (potassium two pore domain channel subfamily K member 15)
- KRIT1 (KRIT1 ankyrin repeat containing)
- P2RY2 (purinergic receptor P2Y2)
- PGAM1 (phosphoglycerate mutase 1)
- PKIG (cAMP-dependent protein kinase inhibitor gamma)
- PMP22 (peripheral myelin protein 22)
- PROS1 (protein S)
- PTK2B (protein tyrosine kinase 2 beta)
- PYGL (glycogen phosphorylase L)
- RAB11FIP2 (RAB11 family interacting protein 2)
- RPS6KB1 (ribosomal protein S6 kinase B1)
- SH3BP5 (SH3 domain binding protein 5)
- SLC5A6 (solute carrier family 5 member 6)
- STX1A (syntaxin 1A)
- TESK1 (testis associated actin remodelling kinase 1)
- TOR1AIP1 (torsin 1A interacting protein 1)
- TRAM2 (translocation associated membrane protein 2)
- WNT7A (Wnt family member 7A)
- WSB2 (WD repeat and SOCS box containing 2)

Down-regulated or lower (28):
- NQO2 (N-ribosyldihydronicotinamide:quinone dehydrogenase 2)
- ZXDC (ZXD family zinc finger C)
- DPT (dermatopontin)
- GPR65 (G protein-coupled receptor 65)
- LOC644450
- ITPR1 (inositol 1,4,5-trisphosphate receptor type 1)
- LDAH (lipid droplet associated hydrolase)
- CTTN (cortactin)
- HDLBP (high density lipoprotein binding protein)
- MLN (motilin)
- EIF5B (eukaryotic translation initiation factor 5B)
- FZD9 (frizzled class receptor 9)
- GJB3 (gap junction protein beta 3)
- ANKRA2 (ankyrin repeat family A member 2)
- PTPRF (protein tyrosine phosphatase receptor type F)
- DOCK9 (dedicator of cytokinesis 9)
- ICAM3 (intercellular adhesion molecule 3)
- BPESC1 (blepharophimosis, epicanthus inversus and ptosis candidate 1)
- GAL (galanin and GMAP prepropeptide)
- ACO2 (aconitase 2)
- EDDM3B (epididymal protein 3B)
- BTF3P11 (basic transcription factor 3 pseudogene 11)
- ZNF669 (zinc finger protein 669)
- GNPDA1 (glucosamine-6-phosphate deaminase 1)
- CFP (complement factor properdin)
- SLC2A6 (solute carrier family 2 member 6)
- AKAP13 (A-kinase anchoring protein 13)
- ATXN10 (ataxin 10)
